Organism: Homo sapiens
Source: Harmonizome dataset Carcinogenome Chemical Perturbation Carcinogenicity Signatures
Set type: small molecule perturbation
Association: gene-small molecule perturbation associations by differential expression of gene following small molecule perturbation
Measurement: gene expression by L1000 assay

Increased expression (25):
E2F2, INPP4B, SMARCD2, HERC6, C2CD2, CHMP6, HLA-DMA, RAB11FIP1, NOTCH1, BLMH, IKBKE, PPARG, STIMATE, P4HTM, CBR3, HOXA10, KCNK1, CHN1, EAPP, JADE2, DDX42, DDX5, MKNK1, FAM111A, RPL39L

Decreased expression (16):
- CDC20 (cell division cycle 20)
- LDHD (lactate dehydrogenase D)
- OXA1L (OXA1L mitochondrial inner membrane insertase)
- GOLT1B (golgi transport 1B)
- DNAJA3 (DnaJ heat shock protein family (Hsp40) member A3)
- YTHDF1 (YTH N6-methyladenosine RNA binding protein F1)
- CCNB1 (cyclin B1)
- RAI14 (retinoic acid induced 14)
- CCNB2 (cyclin B2)
- NT5DC2 (5'-nucleotidase domain containing 2)
- LSM6 (LSM6 homolog, U6 small nuclear RNA and mRNA degradation associated)
- HMGCS1 (3-hydroxy-3-methylglutaryl-CoA synthase 1)
- CA2 (carbonic anhydrase 2)
- CTNND1 (catenin delta 1)
- PTPRK (protein tyrosine phosphatase receptor type K)
- TARBP1 (tRNA guanosine 2 -O-methyltransferase TARBP1)

Set: CRCGN009_HEPG2_24H:K06
p-cresidine 1.21 um perturbation at 24 h in HEPG2 (Carcinogenome)
